AB-23-MN29_0.01uM
Homo sapiens, Harmonizome dataset NIBR DRUG-seq U2OS MoA Box Gene Expression Profiles

Dose=0.01uM, Disopyramide, Sodium Channel Blocker;Antiarrhythmic agent targeting CHRM1, CHRM2, CHRM3, KCND2, KCND3, SCN5A (Novartis, 3114)

Link: https://pubchem.ncbi.nlm.nih.gov/compound/3114
Set type: drug perturbation
Association: gene-drug perturbation associations by differential expression of gene following drug perturbation
Measurement: gene expression by RNA-seq

Decreased expression (1):
ZSCAN2
